Gene list: 11-Dichloroethene-600 mg/kg in Water-Rat-Liver-3d
Species: Rattus norvegicus
Database: Enrichr library DrugMatrix
Set type: genes differentially expressed in rat or human cells and tissues after a compound
Resource: https://ntp.niehs.nih.gov/drugmatrix/

Up-regulated or higher (328):
A2m, Acaa1b, Acads, Ace, Acsm2, Acss2, Acta2, Actr10, Adamts1, Adh1c, Adora3, Agt, Akr1c14, Akr7a3, Amacr, Ankrd13c, Apcs, Apoa1, Apoa5, Apoe, Apoo, Arf5, As3mt, Asgr1, Tat,
Atf3, Atp1b3, Atp5f1c, Atp5f1d, Atp5mc1, Atp5mf, Atp5pb, Atp5po, Atp6v0b, Atp6v1f, Babam2, Bag3, Bcap31, Bhlhe40, Bola1, Btf3, Btg2, C18h18orf32, C1qa, C2, C4bpa, C4bpb, C5h1orf210, C9, Calm2,
Cd63, Cd74, Cdc42, Cept1, Ces1c, CES5, Cfi, Chac1, Churc1, Cib2, Clk4, Clpx, Clu, Cmc1, Cnot10, Commd6, Comt, Coq3, Cox14, Cox18, Cox5a, Cox7b, Cp, Cpt1a, Crat,
Csad, Csnk1d, Cstb, Cth, Ctsd, Cxcl1, Cycs, Cyp17a1, Cyp2a2, Cyp2c22, Cyp2c6, Cyp3a23-3a1, Cyp7a1, Dctpp1, Decr1, Depp1, Dio1, Dnajc15, Dnajc3, Dohh, Dph3, Dpys, Dusp11, Ebpl, Eci3,
Eef1b2, Egr1, Eif2s2, Emc3, Enc1, Ephx1, Erlin1, Fads1, Fah, Fgf9, Fkbp11, Fos, Fth1, G6pc1, Gabarap, Gadd45a, Gc, Gch1, Gck, Gclm, Gk, Glod5, Glyatl2, Gmfg, Gsta2,
Gstm1, Gsta3, Gstp1, Gtf2b, Hadh, Havcr1, Herpud1, Hikeshi, Hmgcr, Hnrnpf, Hoga1, Hp, Hrg, Hspa13, Hspa8, Hspb8, Hspe1, Hypk, Id2, Idi1, Ier2, Ifrd1, Igfbp2, Il1a, Il1rap, Isyna1,
Itih3, Itih4, Jun, Junb, Kat2b, Kcna2, Khk, Klf6, Lactb2, Lage3, Lcn2, Ldhal1, Mbl1, Mcrip2, Med21, Mfsd2a, Mgat1, Mgst1, Mmp2, Mpc1, Mrpl15, Mrpl41, Mrpl53, Mrps28, Mrps35,
Mrps5, Mrps7, Msmo1, Mtarc1, Mvd, Naxd, Ndufb8, Nedd8, Ninj1, Nme2, Nptxr, Nubp1, Nudt4, Nudt7, Nupr1, Oaf, Osbpl9, Osgin1, P4hb, Pabir1, Pck1, Pcolce, Pcyt2, Pdcd2, Pdcd6ip,
Pdia3, Pdk2, Pecr, Perp, Pfdn1, Pfdn5, Pgcka1, Pgk1, Pgrmc1, Phpt1, Pi4ka, Plg, Plpp2, Plpp3, Pnrc1, Pop5, Ppp1r3c, Prdx1, Prdx2, Prdx4, Psma2, Psma4, Psma5, Psma6, Psmb10,
Psmb4, Psmb7, Psmd2, Psmd6, Psme1, Pts, Rab5if, Rack1, Ran, Rbis, Rdh5, Rdh7, RGD1561181, RGD1564906, RGD1565157, Rgs2, Rnase4, Rnaset2, Rnf128, Rnf139, Rnh1, Rpl10, Rpl10a, Rpl12, Rpl21,
Rpl23, Rpl29, Rpl32, Rpl35a, Rpl39, Rps10, Rps11, Rps15, Rps17, Rps19, Rps20, Rps3a, Rps5, Rps6, Rps7-ps20, Rps8, Rpsa, RT1-Da, Rufy3, S100a16, S100a4, Sars1, Sdf2l1, Selenof, Selenoh,
Selenow, Serpina10, Serpina3c, Serpina7, Sf3b3, Sik1, Slc25a20, Slc25a25, Slc27a2, Slc38a2, Slc6a13, Slco2b1, Slpi, Snrnp25, Srsf11, Stmn1, Sub1, Sult1e1, Tacr1, Tagln, Tarbp2, Tbca, Tbce, Timm10, Timm8a1,
Tm4sf4, Tmem14c, Tmem205, Tmem256, Tmem97, Tnf, Tnfsf12, Tsc22d3, Tsku, Tuba1b, Txn1, Txndc12, Txnip, Tyrobp, Ube2b, Ubl3, UGT1A6, Ugt2b15, Upb1, Uqcrh, Use1, Uxt, Vmp1, Vps29, Vps51,
Zfp36, Zfp36l1

Down-regulated or lower (272):
Aadac, Abat, Abca8a, Abcb11, Abcc2, Abcc6, Acaa2, Acad8, Acadl, Acadm, Acadvl, Acly, Acp2, Adhfe1, Adi1, Adprs, Adra2b, Agxt2, Ahcy, Ak3, Akr1a1, Akr1d1, Alas2, Alb, Ammecr1l,
Apoa2, Apoc1, Asgr2, Atp5mc3, Avpr1a, Azgp1, Baat, Bckdhb, Bri3, Bzw1, C13h1orf115, C1h19orf12, C1qbp, Ca3, Canx, Cavin3, Cbr4, Ccdc47, Ccl6, Cd14, Cd302, Cdc5l, Cdip1, Cdo1, Cela1,
Cideb, Cisd3, Clp1, Cmbl, Cmpk1, Copa, Cops9, Cpb2, Cpn1, Creg1, Creld2, Crym, Csde1, Ctdsp1, Cuta, Cyb5a, Cyp1a2, Cyp2c11, Cyp2e1, Cyp2f4, Cyp3a18, Cyp4f6, Cyp51, Dab2ip, Dcxr,
Ddc, Ddx1, Dexi, Dgat2, Dhrs1, Dhtkd1, Dnase1l3, Dpyd, Ebp, Echs1, Eef2, Eif3h, Eif5, Enpep, Enpp2, Esd, Etf1, Ethe1, F5, Fabp1, Fabp7, Fbxo9, Fbxw5, Fetub, Fmo3,
Foxa2, Ftcd, Furin, Fyttd1, G0s2, G3bp2, Gamt, Gbe1, Gdi2, Gjb1, Gnb1, Gnmt, Grhpr, Grpel1, Gucy1b2, Hao2, Hmga2, Hmgcs1, Hsd17b6, HSD3B, Hspa5, Igfbp3, Immt, Inmt, Insig2,
Isca2, Itm2c, Ivd, Kdm5b, Pnp, Lamp1, Ldha, Ldhd, Lhpp, Lias, Lipc, LOC120101643, LOC679725, Lypla2, Manf, Map2k5, Mcee, Mdh2, Mgat2, Mgat4b, Mogs, Mpnd, Mpp1, Mrfap1, Mrps24,
Mrps25, Msrb1, Mtarc2, Mtch2, Myo1b, Naxe, Ndufa10l1, Ndufa3, Ndufa5, Ndufb10, Ndufb11, Ndufs7, Nipsnap1, Nit1, Nit2, Nme1, Nnt, Npc2, Nr1h3, Nr3c1, Nrbp2, Nrep, Nsdhl, Orm1, Pah,
Papss2, Pccb, Pex13, Pfkfb1, Pgam1, Phb2, Phlda3, Pigr, Plbd2, Pmpca, Pole4, Pon1, Pon2, Popdc2, Ppa1, Proc, Prodh1, Prodh2, Prph, Psmb9, Psmc2, Psme2, Psmg1, Pttg1ip, Puf60,
Pxmp2, Qprt, R3hdm2, Rab29, Rarres2, Rbm8a, Rbp1, Rcl1, Retsat, RGD1565889, Rmnd5a, Rnf10, Rpl6, Samm50, Sar1b, Scp2, Sdf4, Sdhb, Sds, Sec22b, Sec23b, Selenop, Sephs2, Serp1, Serpina3n,
Serpind1, Serping1, Sert1, Shmt2, Slc16a1, Slc22a18, Slc25a30, Slc2a2, Slc66a2, Smim14, Smpd1, Snw1, Snx24, Sod2, Sparc, Spcs3, Spp2, Sqor, Srd5a1, Srsf5, Ssna1, Stac3, Stat2, Sult1a1, SULT1C1,
Sult2a1, Sumo3, Swi5, Tardbp, Tmbim6, Tmed10, Tmed2, Tmed7, Tmed9, Tmem176a, Tpt1, Tst, Ubl4a, Uqcrc2, Urah, Uso1, Usp5, Vtn, Wbp1l, Wbp2, Wfdc2, Zfand6
